Organism: Homo sapiens
Source: Enrichr library RummaGEO DrugPerturbations 2025
Set type: genes differentially expressed after treatment with a drug or compound
Resource: https://rummageo.com/

Up-regulated or higher (506):
PCYOX1, EXOC7, ZBTB1, OPTN, SLC6A9, TMBIM6, SLC35E2B, FEM1B, STMN1, ARPC1A, EPHX1, TMEM254, FAM217B, TRIM41, B4GALNT1, NQO1, PRSS16, PM20D2, TTLL1, LARS1, DCAF7, ERGIC3, PLEKHF2, ACAA2, ATF4,
COXFA4L2, HNRNPA3, CYP2U1, SGPL1, ZMYND11, SERPINB6, FKBP9, CALM1, CCDC97, RWDD2B, SLC3A2, ABR, LAPTM4A, PHGDH, IL7R, HEG1, HACD3, NARS1, PODXL, MEF2A, SARS1, KRT80, ELF4, TCEAL4, UBA7,
CAPN6, GPX8, LAG3, DENND2D, PTPN9, ZBTB35, ANXA3, SUN3, NSD1, KANSL3, SERPINB1, SLC35A5, PIP4K2B, FAM13B, CLCC1, MAPK1, HACD2, DDIT3, SPOP, CDK2AP1, RPL41, ARPIN-AP3S2, ZNF618, NRSN2, SPTAN1,
KLF10, USP40, FOXM1, PABPC1, SLC38A7, CRISPLD1, TTC17, SRSF6, MSRB3, CZIB, MEGF6, FBXW2, M6PR, ALDH5A1, CHORDC1, PPM1M, CTCF, CYBRD1, PARP6, HKDC1, CPE, CACNA2D4, RYR1, IL18, TCTA,
GLB1, EXTL2, ANXA4, APLP2, HERPUD1, PSG7, TPT1, ANKMY2, TLCD2, STC2, BTN3A3, UBTF, KLHDC2, OSBPL9, CARS1, GPT2, ERP29, TSC22D3, BMP1, SPTBN1, PLEKHA2, ARSD, MFSD8, NDST1, DSC3,
CD9, RBM39, HNRNPA1, TCN2, ARHGAP21, ZNF334, ADD1, KMT5A, EIF2AK1, APOL6, EEF1G, ACTR10, ZNF76, ATP9A, ADM2, ZNF436, DET1, CHURC1, RSL24D1, PTPN18, ATAD1, MYCBP2, ITFG1, AP4S1, PRTFDC1,
NUB1, SQSTM1, NIPSNAP1, ICA1, TSPOAP1, TNS2, NCOA2, VEGFA, SPECC1L, SNX7, IFI44, SLC7A5, MIMS2, ARHGAP35, PCOLCE, ALDH1L2, CSRP1, PAFAH1B1, ITGB4, ZNF664, SEC11A, FLOT2, SGCE, NIBAN1, PLXDC2,
PGAP1, MESD, ZFHX3, XPOT, RNF144B, BPHL, USP8, ZNF33A, RPL26, ACD, HGSNAT, PATL1, ZFP91, RPS4X, IBTK, DTX3L, LGALS3BP, RIOK3, ICMT, TRIM58, PERP, CAPN2, ZNF644, AMIGO2, APEX1,
NCOA1, WARS1, ITGA3, GDAP1, RAPGEF1, TARS1, RNF19A, TM7SF3, OLFML2A, CDC42BPA, GLYAT, VPS35, IL13RA1, ITM2B, ZMPSTE24, CIRBP, PRDM5, DENND2B, HIF1A, PSEN1, TGFBI, PRNP, PCNX2, EIF5, POGLUT3,
HEXA, PTPRA, SNTB1, CTNND1, SUMF1, OGFRL1, RTN3, SUPT16H, GNAQ, ANTXR1, H2AZ2, SCARB2, RPL15, VPS36, DDIT4, PRSS23, ZBED3, TRAM1, BACE1, ZFP90, NUCKS1, IARS1, GNPTAB, PSAT1, SHMT2,
ESYT2, RNF41, ARL6IP1, IGFBP3, NT5DC1, TMSB4X, ARTN, RPL3, EPCAM, YJEFN3, CPSF6, ADAM9, SNAI2, ASAH1, RIPK1, SETDB1, SLC38A2, ZNF507, ARL2BP, CDH2, SLC7A11, RHOBTB3, ASNS, KAT6B, ZNF33B,
DTX3, UROS, ZNF362, ADAR, AARS1, GUSB, LMBRD1, PRMT2, NEO1, WASHC5, APP, RPS6, VANGL1, UBE2Q2, PHYHD1, BLOC1S5, MED13L, CHAC1, CCDC78, PSG4, TMEM50A, SUMF2, RNASEH2B, GFRA1, AGO4,
DSG2, SEL1L3, CYB5D2, HDDC3, PSME1, TPM1, CASP2, PARVA, SPACA9, SMARCE1, TRIM25, DEK, FPGT, WASF2, ANKRD33B, SLC35B4, XXYLT1, IFIT2, BRD7, PLAU, HNRNPK, ICE2, ANKRD40, PMAIP1, CAPNS1,
ZNF7, KHNYN, CCDC92, QNG1, JDP2, PSG5, PRDX5, SPTLC2, EMP1, CD109, SP3, SRXN1, BLTP3A, RPL4, RNF103-CHMP3, MYBL1, MYL5, C1R, OS9, RPL14, ZBTB24, SLC1A5, SLC38A1, PPT1, CDS2,
TXNRD1, SNX24, SDC3, KRT7, ANAPC16, TRAM2, SLC1A4, PARP4, TM9SF2, GARS1, CGGBP1, CTNNB1, RBBP4, RPL5, SFTPA2, PSPH, SPNS3, ANXA8L1, PROS1, ALDH7A1, PON2, RPL37, ERC2, TOMM20, JPH2,
PDGFD, HSPB6, MTHFD1L, PRDM4, ALDH3B1, NT5C2, MAPK14, B4GALT5, MYOF, EIF2S2, PRCP, MANBA, JOSD1, UBE2Z, LARP1, NBPF1, DIS3L, BCAT1, EPRS1, EXOC4, SEPTIN2, MMP1, VEZF1, CCNI, PIEZO2,
RNF170, RAB13, S100PBP, CTDSP2, SND1, MBNL2, MYLK, ANK2, SCRN3, LRRC8D, NFE2L2, ALDH2, EEF1B2, SMAD7, COPZ2, SRD5A1, SCAF8, ANKRD2, DLG1, LMO4, C6orf89, MELK, RAB11A, KAZALD1, ALDH4A1,
AHNAK2, PDGFB, GSTZ1, FBXL3, ADSS2, NKAPD1, FUS, MTHFD2, ULBP1, MOCOS, ABHD14B, SPMIP4, NNT, MT1E, SETD2, PIK3R1, TRIM16, COMMD7, EFR3A, PTP4A2, WLS, UGT8, NCOR1, CEBPG, LRATD2,
FAIM, COX7A2L, PCK2, RPS3A, CRTAP, QARS1, ST7L, MATN2, SH2D4A, FOLR2, TM7SF2, PPM1H, SMARCA2, ANKFY1, GANAB, MDP1, CPT1A, FBXW4, NR3C1, EIF4G2, MARS1, SIRT5, ANXA11, PMEPA1, ERLIN2,
SNRPD3, TIMP2, TXNDC12, GSTK1, EAPP, TK2, IGBP1, PKP4, KIF13A, SMARCD1, ERAP1, EGFR, EIF3L, CALCOCO2, RBM5, GNS, ZNF22, SPNS1, IFT52, SMPDL3B, CPVL, FLRT2, C6orf62, MED13, MED29,
THNSL2, RPL12, KDM4A, MAVS, SSH1, YARS1

Down-regulated or lower (357):
PANK4, P4HA1, NOP10, ARHGAP22, PKM, ANTXR2, CBL, SLC13A3, PDPK1, MTCH1, BCORL1, RNPS1, VCP, TXNDC5, SCG5, STIP1, UAP1, OGDH, SYT7, ZNF341, PLOD1, ALAS1, FUBP1, SCD, MVD,
LOC112694756, EFNB1, CCT6A, TNFSF9, PYGL, LYAR, CITED4, CNN3, ESM1, LAMA1, RBPMS2, AMPD2, CASZ1, DKK1, PROSER2, FLT4, AKAP12, PFKFB4, NUP188, CD70, WNK4, MYEOV, AP2A2, TMEM161A, CAPN10,
MAN2C1, AEBP1, ERCC2, CCT7, ANPEP, PA2G4, IFITM2, FN1, BCAR3, FASTKD4, AJAP1, NDRG1, LYPD5, ZNF404, FGFR1, NRDC, ACO2, RAP1GAP2, EIF4G1, DPP9, FOSL1, FKBP11, CCT4, ZNF607, RRP9,
DHPS, PMPCA, KATNB1, LAMC2, KYAT1, ADA, DAZAP1, PFDN2, PPRC1, DNMT1, POLR2A, SQLE, PRMT5, SCGB3A2, PSMD3, WBP2, CNTNAP1, IPO4, RAB3B, STARD8, PSMA5, DYNC1H1, EDN1, CTPS1, CDC37,
IL12A, PDXP, MYBBP1A, CREB3L2, TENM2, P2RX5, ATP5MC1, SNRPA, IER5, GMPPA, NAV3, OXSR1, GREM1, PDPN, PDE4DIP, NKD2, NUP93, PSMD8, CHD3, DAW1, NPC1, LAMB1, QSOX1, CD59, NKX2-1,
CD68, ZC3H3, LRRK1, KLF5, THBS1, SEMA7A, BHLHE40, ABCB6, FBN2, ZFP36L1, PSMD11, LAMC3, TGM2, LAMB3, MDN1, RAPGEF3, THOC6, PRAME, PLK2, FSD1, IDI1, SLC6A6, PHLDA1, NSUN2, PLK3,
MYRF, MSMO1, NCAPD2, EBNA1BP2, HOOK2, TMEM120B, CRY1, SEC14L1, PSMD2, GRAMD1B, SIPA1L3, POTEF, PELP1, TMEM200A, PPP2R5B, DHCR7, FGFRL1, PRDM15, CCT3, TRIM9, MYPN, SRMS, TNFRSF10D, SSR3, ADM,
ANKRD13A, LDLR, SREBF2, SUSD3, SLC2A3, CLPB, TEX46, MAOA, IL1B, PLPP6, SAMD4A, CSNK1E, ZNF519, NOLC1, ADAMTS6, ELAC2, NTMT1, MAPK8IP3, CCN2, DSE, RNF44, PRKDC, TUBG1, PTP4A3, IMP4,
CCDC61, CALR, NARS2, PPFIA4, LPIN1, PDP2, DNM2, PITPNM1, DUSP12, ACACA, ICAM5, NOTCH3, TCOF1, WWC1, PRMT1, HHLA1, F3, GBE1, ACTN1, ATP11A, SLC29A2, ADAMTS1, INSIG1, GSPT1, TUBB6,
KLC3, BZW2, SLC2A1, TIE1, ITGA5, DRAP1, SYN3, SMTN, DOCK4, GFPT2, ANKRD1, TFPI2, KRT18, DFFA, COA4, HSP90B1, PGAM4, ETV4, FAM219A, PTPRF, RBFOX3, PALM3, LLGL1, LMBR1, HSPA2,
SERPINE1, PVR, NFKB2, PTPRS, SH3BGRL3, MYO10, CASP4, CCDC86, NSFL1C, OPA3, ICAM1, CNN1, TAC4, HMGA1, HMGCR, GPR3, PPP3CA, FKBP4, ARHGAP8, SLC35E4, ENO1, GNPDA1, TPM2, QSOX2, FGF5,
ECM1, REXO2, DUSP5, LDHA, PRPF8, SMURF2, ASPHD1, CCT8, FBL, PROCR, EIF4A1, MVK, GRTP1, HMGCS1, PPIF, H1-0, GALP, CRABP2, BNIP3, NKD1, HSPA5, RAC2, EFTUD2, ADGRB2, CORO1C,
CORO1A, KLHL21, SRGN, HSP90AA1, DNAAF5, TUBB4A, EHD4, KXD1, FLNC, COL12A1, PPM1J, ANXA6, MAEA, PMM2, NOP16, NR2F2, MMP1, SH2D5, NECTIN2, ATP2A2, COASY, SLC17A9, TNFRSF8, GABRP, FGFR4,
GPRC5A, EIF3I, THSD4, IL1A, GAPDH, CCDC70, GTPBP4, COL27A1, SH3BP1, PDIA4, NOTCH1, FDFT1, IL11, LPCAT4, NUDC, NEDD4L, YBX3, NT5E, RDH11, AOX1, MRPL37, TUBA1C, FASN, PAX9, PPY,
ALPL, MAFF, MYC, TRAP1, EIF5AL1, FPGS, PLAUR

Gene list: GSE128730 7 V 1 NERATINIB HUMAN
Study: GSE128730
